# CPC006 THP1 6H-BRD-K25737009-40.0

Organism: Homo sapiens
Source: Enrichr library LINCS L1000 Chem Pert
Set type: genes differentially expressed after treatment with a drug or compound
Resource: https://clue.io/

Up-regulated or higher (94):
- ISG20L2 (interferon stimulated exonuclease gene 20 like 2)
- IGHMBP2 (immunoglobulin mu DNA binding protein 2)
- COX7B (cytochrome c oxidase subunit 7B)
- GUF1 (GTP binding elongation factor GUF1)
- CTNNAL1 (catenin alpha like 1)
- PATJ (PATJ crumbs cell polarity complex component)
- JUN (Jun proto-oncogene, AP-1 transcription factor subunit)
- INVS (inversin)
- TSKU (tsukushi, small leucine rich proteoglycan)
- GALR2 (galanin receptor 2)
- TAF1A (TATA-box binding protein associated factor, RNA polymerase I subunit A)
- HOMER2 (homer scaffold protein 2)
- IVD (isovaleryl-CoA dehydrogenase)
- KBTBD11 (kelch repeat and BTB domain containing 11)
- NR4A3 (nuclear receptor subfamily 4 group A member 3)
- ERG28 (ergosterol biosynthesis 28 homolog)
- CMAS (cytidine monophosphate N-acetylneuraminic acid synthetase)
- NPDC1 (neural proliferation, differentiation and control 1)
- CHD4 (chromodomain helicase DNA binding protein 4)
- ARHGEF17 (Rho guanine nucleotide exchange factor 17)
- CALU (calumenin)
- PDE4DIP (phosphodiesterase 4D interacting protein)
- ATP6V0A1 (ATPase H+ transporting V0 subunit a1)
- ITM2B (integral membrane protein 2B)
- ARHGAP19 (Rho GTPase activating protein 19)
- ACD (ACD shelterin complex subunit and telomerase recruitment factor)
- C6orf62 (chromosome 6 open reading frame 62)
- POU5F1B (POU class 5 homeobox 1B)
- TMEM230 (transmembrane protein 230)
- COPS8 (COP9 signalosome subunit 8)
- COCH (cochlin)
- CASP1 (caspase 1)
- ITGB1BP1 (integrin subunit beta 1 binding protein 1)
- PTPN21 (protein tyrosine phosphatase non-receptor type 21)
- PPFIBP2 (PPFIB scaffold protein 2)
- ITCH (itchy E3 ubiquitin protein ligase)
- LIMK2 (LIM domain kinase 2)
- NFIB (nuclear factor I B)
- HUS1 (HUS1 checkpoint clamp component)
- KCNK5 (potassium two pore domain channel subfamily K member 5)
- AFF1 (ALF transcription elongation factor 1)
- ZNF451 (zinc finger protein 451)
- IDH3B (isocitrate dehydrogenase (NAD(+)) 3 non-catalytic subunit beta)
- TBC1D1 (TBC1 domain family member 1)
- BEX4 (brain expressed X-linked 4)
- ESR1 (estrogen receptor 1)
- HSPH1 (heat shock protein family H (Hsp110) member 1)
- PRR14 (proline rich 14)
- PPWD1 (peptidylprolyl isomerase domain and WD repeat containing 1)
- BCL7C (BAF chromatin remodeling complex subunit BCL7C)
- AKAP13 (A-kinase anchoring protein 13)
- ARL6IP1 (ARL6 interacting reticulophagy regulator 1)
- TM9SF1 (transmembrane 9 superfamily member 1)
- TBX10 (T-box transcription factor 10)
- PIGF (phosphatidylinositol glycan anchor biosynthesis class F)
- NOX4 (NADPH oxidase 4)
- NSUN6 (NOP2/Sun RNA methyltransferase 6)
- DYNC1LI2 (dynein cytoplasmic 1 light intermediate chain 2)
- HACL2 (2-hydroxyacyl-CoA lyase 2)
- GCLC (glutamate-cysteine ligase catalytic subunit)
- NRP1 (neuropilin 1)
- THAP9 (THAP domain containing 9)
- HTT (huntingtin)
- PSMD10 (proteasome 26S subunit, non-ATPase 10)
- L1CAM (L1 cell adhesion molecule)
- ADCY9 (adenylate cyclase 9)
- NR3C1 (nuclear receptor subfamily 3 group C member 1)
- ATAD2 (ATPase family AAA domain containing 2)
- PUS7L (pseudouridine synthase 7 like)
- MAP4K1 (mitogen-activated protein kinase kinase kinase kinase 1)
- PTPRC (protein tyrosine phosphatase receptor type C)
- ENPP1 (ectonucleotide pyrophosphatase/phosphodiesterase 1)
- KCNJ12 (potassium inwardly rectifying channel subfamily J member 12)
- APOOL (apolipoprotein O like)
- NPTN (neuroplastin)
- HTR5A (5-hydroxytryptamine receptor 5A)
- RPS16 (ribosomal protein S16)
- HNRNPA3 (heterogeneous nuclear ribonucleoprotein A3)
- PNP (purine nucleoside phosphorylase)
- HLA-DRA (major histocompatibility complex, class II, DR alpha)
- NEU2 (neuraminidase 2)
- ZNF646 (zinc finger protein 646)
- BTN3A2 (butyrophilin subfamily 3 member A2)
- PPIA (peptidylprolyl isomerase A)
- HUNK (hormonally up-regulated Neu-associated kinase)
- CCND2 (cyclin D2)
- C6orf15 (chromosome 6 open reading frame 15)
- APMAP (adipocyte plasma membrane associated protein)
- CTBP2 (C-terminal binding protein 2)
- AGPAT5 (1-acylglycerol-3-phosphate O-acyltransferase 5)
- KRIT1 (KRIT1 ankyrin repeat containing)
- CDC40 (cell division cycle 40)
- CDC14B (cell division cycle 14B)
- ULK2 (unc-51 like autophagy activating kinase 2)

Down-regulated or lower (49):
ATXN7L1 ELAVL1 CEP83 TMCO1 DOT1L IKBKE ARID5A RAB11B ZMIZ1 IFT81 ETV4 CAPNS1 QTGAL LHX1 NGRN ALMS1 DHRS2 CASP2 RAB21 ETV1 SGCB TNFRSF21 AP3S2 COG7 YJU2
PIN1 ADGRB3 BTG3 FBXL6 SCP2 ABHD17A IKBKB SINHCAF APP DSG2 ABCG4 COBLL1 MAPKAPK5 BBX ANKRD10 HADHB AMZ2 GM2A CA7 CACYBP CSNK1A1 GRB14 ABHD2 RNH1
